# CPC012 NEU 24H-trichostatin a-10.0

Organism: Homo sapiens
Source: Enrichr library LINCS L1000 Chem Pert
Set type: genes differentially expressed after treatment with a drug or compound
Resource: https://clue.io/

Up-regulated or higher (86):
- ACAA2 (acetyl-CoA acyltransferase 2)
- ACAT2 (acetyl-CoA acetyltransferase 2)
- ADAM17 (ADAM metallopeptidase domain 17)
- ADARB1 (adenosine deaminase RNA specific B1)
- AGL (amylo-alpha-1,6-glucosidase and 4-alpha-glucanotransferase)
- ALDH7A1 (aldehyde dehydrogenase 7 family member A1)
- APOA1 (apolipoprotein A1)
- ARID4B (AT-rich interaction domain 4B)
- ARL4C (ARF like GTPase 4C)
- ASB4 (ankyrin repeat and SOCS box containing 4)
- ASIC2 (acid sensing ion channel subunit 2)
- ATG9A (autophagy related 9A)
- ATN1 (atrophin 1)
- ATP6V0E1 (ATPase H+ transporting V0 subunit e1)
- BAP1 (BRCA1 associated deubiquitinase 1)
- BHMT2 (betaine--homocysteine S-methyltransferase 2)
- BZW1 (basic leucine zipper and W2 domains 1)
- C2CD3 (C2 domain containing 3 centriole elongation regulator)
- C9ORF38
- CA5BP1 (carbonic anhydrase 5B pseudogene 1)
- CACNB2 (calcium voltage-gated channel auxiliary subunit beta 2)
- CALM1 (calmodulin 1)
- CAPN10 (calpain 10)
- CASQ2 (calsequestrin 2)
- CCNA1 (cyclin A1)
- CD44 (CD44 molecule (IN blood group))
- CDK10 (cyclin dependent kinase 10)
- CDKN2A (cyclin dependent kinase inhibitor 2A)
- CDO1 (cysteine dioxygenase type 1)
- CHD1L (chromodomain helicase DNA binding protein 1 like)
- CHMP6 (charged multivesicular body protein 6)
- COPZ1 (coat protein complex I subunit zeta 1)
- CPED1 (cadherin like and PC-esterase domain containing 1)
- CREB3L1 (cAMP responsive element binding protein 3 like 1)
- CTF1 (cardiotrophin 1)
- CTRB2 (chymotrypsinogen B2)
- CTSS (cathepsin S)
- DLEC1 (DLEC1 cilia and flagella associated protein)
- DLX5 (distal-less homeobox 5)
- ECEL1 (endothelin converting enzyme like 1)
- EDA2R (ectodysplasin A2 receptor)
- FAM234B (family with sequence similarity 234 member B)
- FAM8A1 (family with sequence similarity 8 member A1)
- FBXO24 (F-box protein 24)
- FRS3 (fibroblast growth factor receptor substrate 3)
- GNG12 (G protein subunit gamma 12)
- GOLGA2 (golgin A2)
- GYS1 (glycogen synthase 1)
- HSPH1 (heat shock protein family H (Hsp110) member 1)
- INHBE (inhibin subunit beta E)
- INSIG1 (insulin induced gene 1)
- ITCH (itchy E3 ubiquitin protein ligase)
- ITGA2B (integrin subunit alpha 2b)
- MAP2K2 (mitogen-activated protein kinase kinase 2)
- MAP3K4 (mitogen-activated protein kinase kinase kinase 4)
- MEIS3P1 (Meis homeobox 3 pseudogene 1)
- MTF2 (metal response element binding transcription factor 2)
- MTMR7 (myotubularin related protein 7)
- NBR1 (NBR1 autophagy cargo receptor)
- NCAPD3 (non-SMC condensin II complex subunit D3)
- NCR3 (natural cytotoxicity triggering receptor 3)
- NOL3 (nucleolar protein 3)
- NPEPL1 (aminopeptidase like 1)
- NR0B1 (nuclear receptor subfamily 0 group B member 1)
- NR0B2 (nuclear receptor subfamily 0 group B member 2)
- OLFML2B (olfactomedin like 2B)
- PIK3R3 (phosphoinositide-3-kinase regulatory subunit 3)
- PLEKHH3 (pleckstrin homology, MyTH4 and FERM domain containing H3)
- POLR2K (RNA polymerase II, I and III subunit K)
- POU5F1P4 (POU class 5 homeobox 1 pseudogene 4)
- PPIL2 (peptidylprolyl isomerase like 2)
- REEP4 (receptor accessory protein 4)
- RGS10 (regulator of G protein signaling 10)
- RREB1 (ras responsive element binding protein 1)
- SLC14A2 (solute carrier family 14 member 2)
- SMC1A (structural maintenance of chromosomes 1A)
- SNHG20 (small nucleolar RNA host gene 20)
- SOX11 (SRY-box transcription factor 11)
- TBC1D1 (TBC1 domain family member 1)
- TBC1D9B (TBC1 domain family member 9B)
- UTP14A (UTP14A small subunit processome component)
- WNT7A (Wnt family member 7A)
- WSB2 (WD repeat and SOCS box containing 2)
- ZNF586 (zinc finger protein 586)
- ZNF816 (zinc finger protein 816)
- ZNF862 (zinc finger protein 862)

Down-regulated or lower (145):
AASDHPPT, ABAT, ABI2, ACTR5, ACVRL1, ACYP2, ADARB1, ADCK2, ADGRE5, ADSL, AICDA, ALDH3A2, ALDH6A1, AMOT, ANK1, ANKRD49, AP3S2, ARHGAP32, ARHGAP33, ARPP19, ATP2A3, ATP6V0C, ATP6V1C1, BBOX1, BHLHE40,
BRF2, BTG3, CACYBP, CALM1, CALU, CALY, CAMK2B, CASC3, CASP1, CAST, CBFA2T2, CCDC170, CCDC88A, CCL13, CCNC, CDC14B, CDC25A, CDC25B, CDC27, CDHR1, CEACAM5, CFLAR, CLEC7A, CLIC4, CNOT6,
CNPY2, COL1A1, COMMD4, CREB1, CRIPT, CRYZ, CYP1A1, CYTH2, DDX17, DPT, DTNB, EAF2, ECE2, ECPAS, EEA1, EFHD1, EIF5A, ELAC2, ELK1, EMX1, EPHB6, EPHX2, ERLIN1, FBLN1, FGA,
FRMPD4, GABRR2, GAL, GAPDH, GDPD5, GEMIN4, GFPT1, GK2, GNG5, GTF2H5, H2BC12, HBB, HCFC2, HDGFL3, HLA-DQB1, HMG20B, HOOK1, ID3, ID4, IER3, IKBKE, IL12A, ILK, ITGB3BP, KCNA6,
KHK, KIAA0319L, KIF20B, KIFBP, KRAS, LOC145678, LOXL3, MFNG, MTFR1, NAV2, NOX4, NPR2, NQO1, NR2E3, NR3C1, NR3C2, NRP2, NUP62, NUP93, OXA1L, PARD3, PGRMC1, PPIA, PPIB, PPIC,
PPID, PPP4C, PRR16, PTPN13, PYY, RPA1, RPL39L, SENP6, SKIC2, SNCA, SNHG14, SRC, SUV39H1, TIMP3, TPD52L2, TSSK2, TWF2, ULK2, UTP25, YME1L1
